Expression In The Brain Of Mbnl1 KO Myotonic Dystrophy Mice GSE39911
Homo sapiens, Enrichr library HDSigDB Human 2021

Study: GSE39911
Set type: gene signatures collected for Huntington's disease research
Resource: https://www.hdinhd.org/

Genes (41):
- ACTA2 (actin alpha 2, smooth muscle)
- AP1S3 (adaptor related protein complex 1 subunit sigma 3)
- ASB10 (ankyrin repeat and SOCS box containing 10)
- ASB14 (ankyrin repeat and SOCS box containing 14)
- BPIFB5P (BPI fold containing family B member 5, pseudogene)
- C4BPA (complement component 4 binding protein alpha)
- CLNK (cytokine dependent hematopoietic cell linker)
- CYP2B6 (cytochrome P450 family 2 subfamily B member 6)
- CYP2J2 (cytochrome P450 family 2 subfamily J member 2)
- DYTN (dystrotelin)
- FLYWCH1 (FLYWCH-type zinc finger 1)
- HP (haptoglobin)
- HPR (haptoglobin-related protein)
- LMOD2 (leiomodin 2)
- LRG1 (leucine rich alpha-2-glycoprotein 1)
- MOBP (myelin associated oligodendrocyte basic protein)
- MPO (myeloperoxidase)
- MYCT1 (MYC target 1)
- OPALIN (oligodendrocytic myelin paranodal and inner loop protein)
- OR10H1 (olfactory receptor family 10 subfamily H member 1)
- OR10H2 (olfactory receptor family 10 subfamily H member 2)
- OR10H5 (olfactory receptor family 10 subfamily H member 5)
- OR4D1 (olfactory receptor family 4 subfamily D member 1)
- PF4 (platelet factor 4)
- PF4V1 (platelet factor 4 variant 1)
- RBP3 (retinol binding protein 3)
- RPL34 (ribosomal protein L34)
- RPS3A (ribosomal protein S3A)
- RRH (retinal pigment epithelium-derived rhodopsin homolog)
- RTP1 (receptor transporter protein 1)
- SCNM1 (sodium channel modifier 1)
- SELENBP1 (selenium binding protein 1)
- SI (sucrase-isomaltase)
- SNX31 (sorting nexin 31)
- SPMAP2 (sperm microtubule associated protein 2)
- SULT1C2 (sulfotransferase family 1C member 2)
- TGM6 (transglutaminase 6)
- TMEM239 (transmembrane protein 239)
- TRIM55 (tripartite motif containing 55)
- TRPA1 (transient receptor potential cation channel subfamily A member 1)
- ZPBP2 (zona pellucida binding protein 2)
